Organism: Homo sapiens
Source: Harmonizome dataset NIBR DRUG-seq U2OS MoA Box Gene Expression Profiles
Set type: drug perturbation
Association: gene-drug perturbation associations by differential expression of gene following drug perturbation
Measurement: gene expression by RNA-seq

Increased expression (41):
- KISS1 (KiSS-1 metastasis suppressor)
- MMP9 (matrix metallopeptidase 9)
- ATP6V0B (ATPase H+ transporting V0 subunit b)
- MT2A (metallothionein 2A)
- TGM2 (transglutaminase 2)
- HMGA1 (high mobility group AT-hook 1)
- HRNR (hornerin)
- TIMP1 (TIMP metallopeptidase inhibitor 1)
- CTSS (cathepsin S)
- SAA2 (serum amyloid A2)
- SCG5 (secretogranin V)
- SELENOM (selenoprotein M)
- LSM7 (LSM7 homolog, U6 small nuclear RNA and mRNA degradation associated)
- FKBP1A (FKBP prolyl isomerase 1A)
- FAU (FAU ubiquitin like and ribosomal protein S30 fusion)
- IL4I1 (interleukin 4 induced 1)
- SHC1 (SHC adaptor protein 1)
- TERT (telomerase reverse transcriptase)
- RPLP2 (ribosomal protein lateral stalk subunit P2)
- IL32 (interleukin 32)
- RHOG (ras homolog family member G)
- NPY1R (neuropeptide Y receptor Y1)
- KRTAP13-2 (keratin associated protein 13-2)
- LTB (lymphotoxin beta)
- LINC02762 (long independently transcribed non-coding RNA 2762)
- TM4SF1 (transmembrane 4 L six family member 1)
- PLAUR (plasminogen activator, urokinase receptor)
- RPS15 (ribosomal protein S15)
- ID3 (inhibitor of DNA binding 3)
- CD59 (CD59 molecule (CD59 blood group))
- PHC2 (polyhomeotic homolog 2)
- TMEM205 (transmembrane protein 205)
- SNU13 (small nuclear ribonucleoprotein 13)
- KLRC2 (killer cell lectin like receptor C2)
- UBA52 (ubiquitin A-52 residue ribosomal protein fusion product 1)
- CD63 (CD63 molecule)
- CSF2 (colony stimulating factor 2)
- ZNHIT1 (zinc finger HIT-type containing 1)
- HDAC5 (histone deacetylase 5)
- NLRP3 (NLR family pyrin domain containing 3)
- SLC25A37 (solute carrier family 25 member 37)

Decreased expression (101):
TMSB4X COL1A1 CRABP2 TPM1 CLPTM1L MDK EDN2 FSCN1 KRT75 KRT17 CALB2 TINAGL1 S100A10 ADGRG1 CRYAB CLU PDLIM1 KRT80 PHGDH TAGLN SERPINE1 REXO2 GSN TRO UBL4A
SPARC YWHAZ SSC4D BMP1 TUFT1 MARCKSL1 EEF1A2 DYSF RAB7B ACKR3 SLPI TUBB2A SAMD11 GSTM4 WBP1 RHOB FDXR LUC7L3 CPA4 GALNT2 POLR1A DHCR7 GALNT17 JUND FSTL1
TRIM44 KRT81 LOXL4 SDC3 USP22 EPHB3 KMT5A MAB21L4 STMN1 GADD45B TUBB SNAPC1 OLFML3 KIAA1671 CCDC80 CNN3 SSRP1 DHRS2 CTSL FHL2 TMEM37 ESYT1 FOXS1 TNFSF9 SOX4
TNNT1 MAGED1 LMNB2 TRAM1 PDXK ZKSCAN5 SLC12A7 RTL8C CRELD2 PCLO HNRNPA2B1 HNRNPAB TRADD LOC102724023 PCYOX1 GKN1 LONP1 ALOX5 NOL9 MAGED2 WNT5A CLIC3 CBX1 GNAS UBA3
MRI1

Gene set: AF-33-HJ54_10uM
Dose=10uM, 7-chloro-N-cyclohexyl-1-(2-morpholinoethyl)-4-oxo-1,4-dihydroquinoline-3-carboxamide, CNR2 agonist targeting CNR2 (Novartis, 16086891)
Link: https://pubchem.ncbi.nlm.nih.gov/compound/16086891
